# Doxorubicin (hydrochloride)_C32

Organism: Homo sapiens
Source: Harmonizome dataset Tahoe Therapeutics Tahoe 100M Perturbation Atlas
Set type: drug perturbation
Association: gene-drug perturbation associations by differential expression of gene following drug perturbation
Measurement: gene expression by RNA-seq

Doxorubicin (hydrochloride) perturbation in C32 cell line (Tahoe Therapeutics)

Increased expression (100):
- MDM2 (MDM2 proto-oncogene)
- POLR2A (RNA polymerase II subunit A)
- GLS2 (glutaminase 2)
- CHSY1 (chondroitin sulfate synthase 1)
- TENT5A (terminal nucleotidyltransferase 5A)
- NAMPT (nicotinamide phosphoribosyltransferase)
- CCNL1 (cyclin L1)
- NUCKS1 (nuclear casein kinase and cyclin dependent kinase substrate 1)
- REV3L (REV3 like, DNA directed polymerase zeta catalytic subunit)
- SRPK2 (SRSF protein kinase 2)
- PIK3C2A (phosphatidylinositol-4-phosphate 3-kinase catalytic subunit type 2 alpha)
- TOP1 (DNA topoisomerase I)
- NFE2L1 (NFE2 like bZIP transcription factor 1)
- PTPRG (protein tyrosine phosphatase receptor type G)
- PTPRK (protein tyrosine phosphatase receptor type K)
- ETNK1 (ethanolamine kinase 1)
- KDM6A (lysine demethylase 6A)
- CD74 (CD74 molecule)
- RRM2B (ribonucleotide reductase regulatory TP53 inducible subunit M2B)
- ARID4B (AT-rich interaction domain 4B)
- WDR43 (WD repeat domain 43)
- OLA1 (Obg like ATPase 1)
- RB1CC1 (RB1 inducible coiled-coil 1)
- EIF4G2 (eukaryotic translation initiation factor 4 gamma 2)
- KDM7A (lysine demethylase 7A)
- KAZN (kazrin, periplakin interacting protein)
- FLNA (filamin A)
- TIGAR (TP53 induced glycolysis regulatory phosphatase)
- CASD1 (CAS1 domain sialic acid O acetyltransferase 1)
- MRTFA (myocardin related transcription factor A)
- CSNK1G1 (casein kinase 1 gamma 1)
- XPC (XPC complex subunit, DNA damage recognition and repair factor)
- NOP58 (NOP58 ribonucleoprotein)
- ERO1B (endoplasmic reticulum oxidoreductase 1 beta)
- PPME1 (protein phosphatase methylesterase 1)
- UBR3 (ubiquitin protein ligase E3 component n-recognin 3)
- ANXA4 (annexin A4)
- YBX1 (Y-box binding protein 1)
- SMAP2 (small ArfGAP2)
- RAB8B (RAB8B, member RAS oncogene family)
- OGA (O-GlcNAcase)
- ATOSA (atos homolog A)
- PCBP2 (poly(rC) binding protein 2)
- HNRNPM (heterogeneous nuclear ribonucleoprotein M)
- NPLOC4 (NPL4 homolog, ubiquitin recognition factor)
- MKLN1 (muskelin 1)
- SERINC5 (serine incorporator 5)
- SLIT2 (slit guidance ligand 2)
- HELZ (helicase with zinc finger)
- KDM5B (lysine demethylase 5B)
- CAMTA1 (calmodulin binding transcription activator 1)
- ADAMTS4 (ADAM metallopeptidase with thrombospondin type 1 motif 4)
- MFGE8 (milk fat globule EGF and factor V/VIII domain containing)
- SPRED1 (sprouty related EVH1 domain containing 1)
- APAF1 (apoptotic peptidase activating factor 1)
- DPM1 (dolichyl-phosphate mannosyltransferase subunit 1, catalytic)
- USP15 (ubiquitin specific peptidase 15)
- PPFIBP1 (PPFIB scaffold protein 1)
- IVNS1ABP (influenza virus NS1A binding protein)
- E2F7 (E2F transcription factor 7)
- MED13 (mediator complex subunit 13)
- FBXW7 (F-box and WD repeat domain containing 7)
- YTHDC1 (YTH N6-methyladenosine RNA binding protein C1)
- EZH2 (enhancer of zeste 2 polycomb repressive complex 2 subunit)
- ZMAT3 (zinc finger matrin-type 3)
- SERPINA3 (serpin family A member 3)
- NEK7 (NIMA related kinase 7)
- FDXR (ferredoxin reductase)
- SESN1 (sestrin 1)
- CAMSAP2 (calmodulin regulated spectrin associated protein family member 2)
- MANBA (mannosidase beta)
- DGKH (diacylglycerol kinase eta)
- SPARC (secreted protein acidic and cysteine rich)
- AK1 (adenylate kinase 1)
- ANKRD7 (ankyrin repeat domain 7)
- DERA (deoxyribose-phosphate aldolase)
- RBM39 (RNA binding motif protein 39)
- PTCHD4 (patched domain containing 4)
- FAR1 (fatty acyl-CoA reductase 1)
- TM7SF3 (transmembrane 7 superfamily member 3)
- EPHA4 (EPH receptor A4)
- LEMD3 (LEM domain containing 3)
- ARHGEF7 (Rho guanine nucleotide exchange factor 7)
- DDX5 (DEAD-box helicase 5)
- NSUN6 (NOP2/Sun RNA methyltransferase 6)
- ITSN1 (intersectin 1)
- FTH1 (ferritin heavy chain 1)
- SLC41A1 (solute carrier family 41 member 1)
- ATP13A3 (ATPase 13A3)
- RPL3 (ribosomal protein L3)
- BAZ1A (bromodomain adjacent to zinc finger domain 1A)
- HYCC2 (hyccin PI4KA lipid kinase complex subunit 2)
- MCC (MCC regulator of Wnt signaling pathway)
- DSCAM (DS cell adhesion molecule)
- KALRN (kalirin RhoGEF kinase)
- UACA (uveal autoantigen with coiled-coil domains and ankyrin repeats)
- TMEM87A (transmembrane protein 87A)
- NOPCHAP1 (NOP protein chaperone 1)
- DDB2 (damage specific DNA binding protein 2)
- CPNE8 (copine 8)

Decreased expression (100):
FN1, MAGI2, GPC6, GAPDH, HSPA5, NLGN1, MDGA2, IMMP2L, PITPNC1, ASPH, HSP90B1, PRELID2, TANC2, IGFBP5, HIVEP3, IGFBP3, VIM, NPAS2, ERO1A, TIMP3, GBE1, ENO1, TBC1D22A, NAV2, AKAP12,
BACE2, VGF, PDIA4, ATXN1, RBMS3, CUX1, PTK2, CTTNBP2, TMTC2, EHBP1, ITPR1, RUNX1, NAV1, CDK14, CENPF, PHF21A, OXR1, PARVB, SNTB1, FMNL2, MAML3, TRIM2, LDHA, MTHFD1L, CALU,
HILPDA, PCDH7, IGF1R, TNFRSF19, SETBP1, AHNAK, PRKRIP1, LINGO2, AGAP1, MT2A, ZMYND8, ACTG1, COL19A1, PGK1, PTTG1IP, NPC1, SPTBN1, ZNF704, DIAPH2, CALD1, FNDC3B, CANX, ZBTB20, TMEM178B, TNIK,
CLMN, BABAM2, TBL1XR1, RNF24, NEDD4L, SMYD3, PLOD2, FLNB, MICAL3, ARFGEF3, MEF2A, MYO1E, PTPRD, PFKFB4, SCD, PDK3, TMEM123, PACSIN2, USP34, EGR1, PTGS2, FRMD4A, TAS2R14, GALNT18, PTPRM
